# OGT

Organism: Homo sapiens
Source: Harmonizome dataset CM4AI KOLF21J CRISPRi Gene Perturbation Atlas
Set type: gene perturbation
Association: gene-gene perturbation associations by differential expression of gene A following perturbation of gene B
Measurement: gene expression by RNA-seq

O-linked N-acetylglucosamine (GlcNAc) transferase. This gene encodes a glycosyltransferase that catalyzes the addition of a single N-acetylglucosamine in O-glycosidic linkage to serine or threonine residues. Since both phosphorylation and glycosylation compete for similar serine or threonine residues, the two processes may compete for sites, or they may alter the substrate specificity of nearby sites by steric or electrostatic effects. The protein contains multiple tetratricopeptide repeats that are required for optimal recognition of substrates. Alternatively spliced transcript variants encoding distinct isoforms have been found for this gene. [provided by RefSeq, Oct 2009] (NCBI Entrez Gene Database, 8473)

Increased expression (305):
MESP2, TWIST1, F7, NIM1K, EFCAB9, PDE1B, TBX20, NIPSNAP3B, CATSPERT, TTPA, TNFRSF13C, SPTBN5, PRSS50, ATAD3C, MUC6, AOC2, OLIG1, PADI1, TGM1, TM4SF20, C20orf203, TMPRSS6, BTNL9, DNAH10, CXCL1,
KCNJ1, TTLL9, KCNE4, SGCA, CSTL1, PHYHIPL, LRRIQ4, MDM2, MFAP5, PARP10, CEP295NL, TNFSF10, ARSI, HTR4, MID2, CRYGC, CAPS, ANXA2R, WFDC13, KRTAP13-4, RDH16, DCST2, PLS1, LOXL4, LOXL1,
KIF12, VWC2L, IL17C, NKPD1, SCIN, BTBD16, PTGS2, CPLX1, KISS1R, HMX3, ETV7, ETV2, THEMIS, SLC22A6, EPHB3, TRHR, FAM161B, CCDC83, GPRC5A, CCDC198, CDKN2A, FOXI2, SLC26A7, OR2L2, C1QL2,
RUNX3, TLR7, IL5, TACSTD2, SCRT2, GOLGA6L4, C7orf57, RBM46, PGA5, PTH1R, ROPN1L, GPX5, RHCG, STX11, SPRR2E, FIMP1, WDR64, LY6H, KL, PLEK2, MAG, BBS5, ITK, SLC46A2, RAI2,
ENTHD1, KLRK1, RSPH6A, CRB1, TNNI1, SOX10, OSR2, SH2D7, VSTM2A, SERPINA10, LIPH, FAM167B, PCDHB11, PTPRH, SLC35D3, ATP13A4, LOC390937, FPR3, AKAP3, TSSK4, NDRG1, NOTO, EQTN, TKTL1, NLRC3,
LRRC25, SEL1L2, LYPD1, CEBPE, RGS8, LYZ, LY9, GSTT2B, CXCR4, RAD21L1, SLC25A31, SERPIND1, CCDC78, GAS2L2, CCDC158, LRRC46, ARHGAP20, KCNA2, FAIM2, MR1, GDPD3, LRRIQ3, CBX4, HUS1B, DRD4,
C2CD4D, VWA3B, BEAN1, BCO1, MAP6, ZNF843, CDH10, SPEF1, C20orf144, TMEM61, HTR1B, C7orf33, WFDC6, OAZ3, FAM177B, SLC6A13, TAF7L, FBXO40, ZMYND12, TGM4, STMND1, TTC36, ADRA1B, ARGFX, EPN3,
PAGE2B, NAT16, NUTM2G, OR14A16, POU3F2, EPO, LRRC74B, MT1M, HLA-DQB2, POTEJ, ANXA9, ITGAM, ACSM4, ZPBP, MAPK11, KCNJ15, PPP1R3C, SMPD3, TMIGD2, LCA5L, NXNL2, NIP7, MNMIP1, C1orf21, NTNG1,
C1orf52, CNRIP1, RUNX1T1, HSPBAP1, ZNF652, IREB2, ACTG2, GPA33, CLIP3, UTP11, DHRS13, HTRA1, SSRP1, SENP2, CNIH4, MADCAM1, ACAA2, SEM1, GPR137, RAB3IP, KIF20A, PHB2, ANKRD36C, CCDC196, ZNF541,
PFN1, ITGB1, KIF11, CAMK4, BASP1, UBAP2L, ZNF770, PECR, KRTDAP, TMEM176A, FKBP3, BMF, GLYR1, PROC, ZAN, NAGS, PPP1R3D, TMEM255B, SLC14A2, P2RY11, NAP1L5, RCSD1, RPL30, TRIM25, C19orf33,
FUBP3, PRODH, YPEL2, RBFOX1, UBL5, ZNF892, DCC, PPIG, LATS1, WRNIP1, VPS50, ENPP4, ATG4B, CLN3, DTWD2, ERGIC1, MFAP3L, MTHFD2L, MTM1, MBP, EPB41L5, ECH1, KDELR3, NXT2, FHIP1A,
PRKAR2A, SOX15, BRINP2, CTTNBP2, GMFB, PDIA6, SV2A, GNB3, CNTN4, SLC39A11, PLPPR1, PPP4R3B, ERVH48-1, C8orf34, SUPT3H, TPI1, KCTD8, ATP6V0B, GAK, RARRES2, TMEM161A, FBXO42, HGSNAT, KCNQ3, VIM,
MRPL44, RALBP1, BEND3, LRSAM1, GRM7

Decreased expression (153):
HNF4G, TBC1D9, IKZF1, ANKDD1B, PIK3AP1, CPN1, ADAM11, BIK, CELA2B, C9orf43, FAM178B, TAS2R46, TMEM132D, CSF1, CPO, TNFRSF19, CKM, KCTD11, EBI3, ZBBX, SOX30, SAMD11, DNAJB1, IL23A, SEMA3G,
TRAM1L1, REM2, TMEM179, AQP3, MED16, NME5, CSP2, WNT3A, GOLGA6L7, SERPINB8, GLIPR1, UPK3B, ERN2, PNLIPRP2, PCDH19, RNF227, MYH3, NOX3, ADAMTS4, C22orf31, SPACDR, ACOT6, P2RY8, PTX3, SRPX,
NOP9, SPATA24, STRN3, SNX10, DHX58, CEPT1, IGF2BP3, ADCYAP1R1, CDC42BPA, RPL13, CLDN1, SLC12A1, LTC4S, CCDC88B, RHBDL1, NFATC2IP, UHRF2, KMT5B, CNBD2, NOP53, MRPL41, LYPD6B, POLR2J3, FAM117A, BTG3,
SCN11A, POU2F1, FLVCR2, TESK2, RNF168, PDCD11, MYCL, TTC39C, COL5A3, TAGLN3, SLC18B1, PDXP, SLC27A5, FNBP1, CAPN6, COL28A1, G3BP1, FBH1, DARS1, TNPO3, TIMM10B, PDZRN4, NIN, PPP4R3A, TBPL1,
PSMD11, SMYD2, HSPB8, SEC23IP, RPS27A, AMD1, NUP107, SARS1, FTL, RPL5, ADAMTS19, SLC25A5, PRMT6, SYNGR3, CCM2L, CEP350, LENG8, USP10, DBN1, IP6K2, RALGAPA1, GNB4, COL14A1, GCSH, PKD2L2,
RET, PPIL4, CNOT12, PACSIN2, LSG1, TRIM71, ARPC1A, JARID2, RAB3A, KIF24, MAP4, CTCFL, ARF4, EPS15L1, CSTF1, PPP2R1A, ZIC1, CFDP1, PPP3R1, RPL13A, PPP1R21, NAA15, CCDC157, MIA3, NPM1,
P4HB, CTDNEP1, KLHL24
